# CPC005 A549 24H-dilazep dihydrochloride-10.0

Organism: Homo sapiens
Source: Enrichr library LINCS L1000 Chem Pert
Set type: genes differentially expressed after treatment with a drug or compound
Resource: https://clue.io/

Up-regulated or higher (62):
- CBFA2T2 (CBFA2/RUNX1 partner transcriptional co-repressor 2)
- DLGAP4 (DLG associated protein 4)
- PTMA (prothymosin alpha)
- FAM53B (family with sequence similarity 53 member B)
- CASP1 (caspase 1)
- NAXD (NAD(P)HX dehydratase)
- KDM6A (lysine demethylase 6A)
- HLTF (helicase like transcription factor)
- DSG2 (desmoglein 2)
- CDC14B (cell division cycle 14B)
- CLDN7 (claudin 7)
- KRT38 (keratin 38)
- ATP6V0C (ATPase H+ transporting V0 subunit c)
- ARHGAP28 (Rho GTPase activating protein 28)
- HLF (HLF transcription factor, PAR bZIP family member)
- LARP1 (La ribonucleoprotein 1, translational regulator)
- CCDC30 (coiled-coil domain containing 30)
- NR4A3 (nuclear receptor subfamily 4 group A member 3)
- ATXN1 (ataxin 1)
- XPNPEP3 (X-prolyl aminopeptidase 3)
- CPNE1 (copine 1)
- ZNF274 (zinc finger protein 274)
- TNFRSF4 (TNF receptor superfamily member 4)
- PTPN14 (protein tyrosine phosphatase non-receptor type 14)
- EGLN1 (egl-9 family hypoxia inducible factor 1)
- CA12 (carbonic anhydrase 12)
- KARS1 (lysyl-tRNA synthetase 1)
- APOE (apolipoprotein E)
- NOTCH1 (notch receptor 1)
- CYP2A7 (cytochrome P450 family 2 subfamily A member 7)
- ENPP1 (ectonucleotide pyrophosphatase/phosphodiesterase 1)
- IDH1 (isocitrate dehydrogenase (NADP(+)) 1)
- ASGR2 (asialoglycoprotein receptor 2)
- ASH1L (ASH1 like histone lysine methyltransferase)
- ABCC3 (ATP binding cassette subfamily C member 3)
- IFT81 (intraflagellar transport 81)
- CPNE6 (copine 6)
- KRT31 (keratin 31)
- STK4 (serine/threonine kinase 4)
- AMZ2 (archaelysin family metallopeptidase 2)
- APOC4 (apolipoprotein C4)
- ETS2 (ETS proto-oncogene 2, transcription factor)
- ASMT (acetylserotonin O-methyltransferase)
- CBX8 (chromobox 8)
- GMNN (geminin DNA replication inhibitor)
- ELK1 (ETS transcription factor ELK1)
- HMBS (hydroxymethylbilane synthase)
- CD84 (CD84 molecule)
- IFT122 (intraflagellar transport 122)
- BTBD7 (BTB domain containing 7)
- PSMC3IP (PSMC3 interacting protein)
- IDH2 (isocitrate dehydrogenase (NADP(+)) 2)
- GHR (growth hormone receptor)
- HSD17B2 (hydroxysteroid 17-beta dehydrogenase 2)
- CD40 (CD40 molecule)
- CALM1 (calmodulin 1)
- CIAPIN1 (cytokine induced apoptosis inhibitor 1)
- ANGPT2 (angiopoietin 2)
- KCNJ12 (potassium inwardly rectifying channel subfamily J member 12)
- KIAA0509
- DDR1 (discoidin domain receptor tyrosine kinase 1)
- CACYBP (calcyclin binding protein)

Down-regulated or lower (40):
APBA1, C6orf62, WASHC3, ZNHIT2, DISC1, ARIH1, ZSCAN12, CLDN15, ZNHIT3, ABCC5, LMO4, UBQLN2, IL16, DMWD, BMP10, SLC14A2, ZNF783, BMP3, CA14, BCL7A, DYNLT3, ID3, ZNHIT6, INVS, ABCA5,
CHD7, ATF4, ZNF79, FGF5, KLF9, PAX8, DTNB, CDC42EP4, C1orf35, CORIN, ZNF787, COL4A3, CPN2, PATJ, NRF1
